# CPC016 MCF7 24H-triflupromazine hydrochloride-10.0

Organism: Homo sapiens
Source: Enrichr library LINCS L1000 Chem Pert
Set type: genes differentially expressed after treatment with a drug or compound
Resource: https://clue.io/

Up-regulated or higher (76):
AAK1 ACAA2 ADH5 ALDH4A1 ALG12 APMAP APOE ARHGAP11A ARHGAP28 ATN1 ATP2B1 B9D2 BATF BHLHE40 CA12 CACYBP CAV2 CBFA2T2 CCDC7 CCL17 CCND2 CDC14A CDC20 CEP104 CIB2
CLASP2 CRISP1 DGAT1 DHRS9 DKFZP434A062 DLGAP4 DNMT3L DNTTIP2 DOCK2 DSG2 EI24 EIF1AX EIF4B ELP4 ENTREP3 EP400 ETV2 FOXI1 FRS2 GAPDH GPER1 GRIK1 HAVCR1 HTR5A ID4
IDUA IFT122 IL22RA1 INVS JAG2 LMX1B NAXD NOTCH1 NR0B1 NR0B2 NRG1 PNP PPFIBP1 PPIA PRPF18 PTGDR RAD50 RECK TAF1A TAF4 TANC2 TCERG1 TGFB2 TGFBR2 TMEM230
UBQLN2

Down-regulated or lower (86):
FOLH1, ALDOB, SACK1E, CLN3, SLC14A2, DUSP3, CYP2C9, H2AC8, CASKIN2, HAMP, CD55, FGF18, CD81, DYNLL1, GOLGA7, ASB1, GUCY1A2, TFDP1, IL1B, APBA1, ATP6V1D, HROB, GK, GDF2, JMJD6,
LSR, ABHD2, GMIP, ALOX12B, CXCR3, DBN1, AMH, EPOR, DDR1, ANKRD12, MYL9, GTPBP4, CD47, NRSN2, NRTN, LAGE3, ADAM5, ARHGDIB, CYP51A1, ARSB, ACTB, DSC3, DCAKD, CDKL5, RPN1,
BAD, ARMC8, ADRB3, DLK2, BMP10, GNAS, PSME2, CLDN15, G6PC2, EED, DEGS1, STAT5B, EIF4G1, EFCAB14, FERMT2, GPX7, ACOT13, GFI1B, DAXX, CACNA1I, COL4A6, AMD1, ATP5MJ, C1orf35, H2BC5,
TRAM2, ALOX12, CES3, TIMM17B, ANXA3, CNTLN, TOR1A, BCAR3, RAB31, BACH1, ZC2HC1C
